# GSE160001,GSE160670 3 V 2 LAPATINIB HUMAN

Organism: Homo sapiens
Source: Enrichr library RummaGEO DrugPerturbations 2025
Set type: genes differentially expressed after treatment with a drug or compound
Resource: https://rummageo.com/

Up-regulated or higher (1037):
AARD, ABCA2, ABCA7, ABCB7, ABCE1, ABCF3, ACADM, ACE, ACOT11, ACSL1, ACSL5, ACTL10, ACTN4, ADAM9, ADAT1, ADGRG1, ADISSP, ADRB1, ADSL, AGAP2, AGTPBP1, AHCTF1, AHNAK2, AHR, AIF1L,
AK1, AK2, ALDH1L1, ALDH3B1, ALOX5, AMPD2, AMZ1, ANAPC1, ANAPC16, ANKRD13B, ANKRD28, ANXA1, ANXA7, ANXA8L1, ANXA9, APCDD1, APEX1, APOL2, APOOL, APPL1, AQP3, AQP7, ARFGEF1, ARFIP1, ARHGAP18,
ARHGAP28, ARHGEF6, ARHGEF9, ARL6IP1, ARL8B, ARMC1, ARMC8, ARPC1B, ARPIN-AP3S2, ASAP1, ASAP3, ASB13, ASIC1, ASMTL, ASPH, ASPHD1, ASS1, ATAD1, ATAD3A, ATG12, ATG14, ATG3, ATIC, ATL2, ATM,
ATP11A, ATP1A3, ATP1B1, ATP6V0E1, AVL9, B3GNT3, B4GALT1, B4GALT2, B4GALT5, BACE2, BAG5, BAIAP2L2, BARD1, BGN, BIN1, BLTP3A, BLZF1, BMP5, BOP1, BRCC3, BRIX1, BZW2, C11orf58, C11orf86, C19orf33,
C1GALT1, C1QTNF6, CADPS2, CALB2, CALHM1, CAMK1D, CAMK2A, CAMK2B, CAMK2N1, CANX, CAPN1, CAPZA2, CARNMT1, CASC3, CASP7, CASP8, CBR4, CBX6, CCDC137, CCDC160, CCDC47, CCDC86, CCDC88B, CCDC91, CCL28,
CCNG1, CCT8, CD164, CD2AP, CD320, CD44, CD52, CD81, CDC23, CDC27, CDK4, CDK6, CDK8, CDKN2AIP, CDS2, CDV3, CEBPZ, CELF5, CEP44, CFAP65, CFAP68, CFAP73, CGREF1, CHCHD4, CHD7,
CHERP, CHMP1B, CHRNB4, CHST3, CHUK, CHURC1-FNTB, CIAO1, CIAO2A, CIB4, CKS1B, CLCA2, CLDN12, CLDN9, CLSTN3, CLU, CMSS1, CMYA5, CNIH1, CNOT10, COA5, COA7, COASY, COBLL1, COG2, COL18A1,
COPZ1, COQ8A, CORO1A, COX10, CPA4, CPEB3, CRABP2, CRB1, CRISP3, CRYAB, CSF2RB, CSK, CSPG4, CTNNA1, CTNNB1, CTSD, CTU1, CUL1, CUTC, CYB5A, CYB5B, CYB5R3, CYLD, CYP4B1, DAB2,
DAGLB, DCBLD2, DCPS, DDTL, DDX10, DDX24, DDX3X, DENND2D, DENR, DEPTOR, DHFR, DHRS1, DIMT1, DISP3, DKC1, DNAJA3, DNAJC11, DNAJC25, DPH6, DPYSL4, DROSHA, DTL, DTX4, DUSP3, DVL1,
DYRK2, EBNA1BP2, ECPAS, EDEM3, EEF1AKMT3, EFNB2, EIF2A, EIF2S1, EIF3B, EIF3D, EIF3J, EIF4EBP2, EIF5AL1, ELK4, ELL2, ENC1, ENDOU, ENG, ENO1, ENOPH1, ENPEP, ENPP1, ENTPD2, EPB41L1, EPB41L4B,
EPGN, EPHX2, EPX, ERO1A, ESRP1, ESYT2, ETF1, EVI5, EVPL, EXOC4, EXOSC5, EXOSC6, EXOSC7, EZR, F2RL1, FAF1, FAM120A, FAM135A, FAM168B, FAM171B, FAM178B, FAM216A, FAM25G, FAM53B, FAM78A,
FANCC, FAR2, FARSB, FASTKD4, FAT2, FBF1, FBXL12, FBXW9, FCHO2, FHIP2A, FHOD1, FIG4, FKBP15, FKBP1A, FLII, FMO4, FOSL2, FOXRED1, FOXRED2, FTCDNL1, FTL, FTSJ1, FXN, FYCO1, FYN,
G3BP1, GAA, GALNT15, GALNT3, GAREM1, GART, GBP2, GCA, GCHFR, GCN1, GDI2, GEMIN4, GEMIN5, GGH, GGT5, GGT6, GGTLC2, GID4, GJA5, GLRX5, GNE, GNPNAT1, GOLGA4, GOSR1, GPALPP1,
GPC6, GPD1, GPHN, GPR158, GPR37L1, GPRC5B, GRAMD1B, GRAMD1C, GRN, GRSF1, GSTA4, GULP1, H3-3B, HADHB, HARS1, HCCS, HDAC4, HECTD2, HIBADH, HINT3, HIPK3, HLF, HMBS, HMGCLL1, HPDL,
HSD11B2, HSDL2, HSP90B1, HSPA4L, HSPB1, HSPB7, HSPD1, IARS1, IARS2, ID2, IDH1, IER5L, IFI30, IFIH1, IFITM2, IFNAR1, IFRD2, IFT57, IGFBP7, IMPA2, IMPACT, INAFM2, INMT, INPP5J, IPMK,
IPO11, IPO4, IPPK, IQANK1, IQGAP1, ISG20L2, ITGB1, ITPRID2, IVD, IVL, IVNS1ABP, JARID2, JRKL, KANK4, KARS1, KAT2A, KCNC4, KCNH3, KCNK3, KCTD3, KIAA0930, KIAA1191, KIAA1671, KIF13B, KIF16B,
KIF2A, KLF13, KLHL15, KLHL24, KNOP1, KRT15, KRT40, KRT5, KRT78, KTN1, L1CAM, LAMA4, LAMB1, LAMC1, LAMP1, LAMP2, LARS1, LAS1L, LCMT1, LCORL, LDAH, LDHB, LEPROT, LHFPL6, LIAS,
LIAT1, LIFR, LIMA1, LIMS1, LIPK, LLGL2, LMNA, LMNB1, LMO1, LNX1, LOC112694756, LOXL2, LPIN1, LRP8, LRPPRC, LRRC15, LRRC8B, LRTM2, LSM4, LY6D, LYAR, LYPD5, LZTFL1, LZTS3, M6PR,
MAL2, MALL, MALSU1, MAML3, MAN1B1, MANF, MAP1B, MAP1LC3A, MAP2K3, MAP3K1, MAP3K4, MAP3K7, MAP7D3, MAPK4, MAPK9, MAPKAP1, MAPKAPK3, MARVELD1, MBNL1, MCAM, MCCC2, MDFIC, MED12, MED15, MED28,
MED6, METAP1, METAP2, METTL2B, MFAP2, MFAP3L, MFSD12, MGAT4A, MGAT5B, MGP, MICAL2, MICAL3, MIEF2, MIER1, MIGA1, MIMS1, MINDY4, MKRN1, MKRN3, MLC1, MOB1A, MOCS3, MORF4L2, MOV10, MPHOSPH9,
MPZL3, MRC2, MRPL3, MRPL4, MRPL49, MRPS2, MRS2, MRTO4, MTAP, MTHFD1, MTMR6, MTRR, MUC13, MUC15, MXD1, MYBBP1A, MYC, MYCBP, MYCBP2, MYH14, MYLK3, MYO5B, MYO7A, MYO7B, MYOF,
MYPN, MYT1, N4BP2, NAA30, NAA35, NADK, NARS1, NARS2, NAV2, NAV3, NCAPG, NCCRP1, NCKAP5, NCOA4, NDC1, NDUFV1, NEFH, NES, NFATC3, NFE2L2, NFIB, NFX1, NFXL1, NFYA, NHERF1,
NIP7, NIPAL1, NIPSNAP1, NKD1, NMD3, NOAZFP, NOB1, NOC2L, NOL6, NOL8, NOM1, NOP58, NPHP4, NR4A2, NR4A3, NT5C1B-RDH14, NTPCR, NUAK2, NUBPL, NUDT16, NUDT19, NUDT3, NUP155, NUP160, NUP42,
NUP43, NXPH4, NXT1, ODR4, OPLAH, ORC3, OSBP2, OSBPL3, OSTM1, OTUD4, OTUD6B, P3H4, PA2G4, PABPC4, PAFAH1B2, PAICS, PAK1IP1, PALMD, PANK3, PAQR4, PAQR7, PARP4, PARS2, PCDHB11, PCSK7,
PDCD6, PDE10A, PDE4B, PDE5A, PDE6G, PDE8A, PDSS1, PDZD2, PDZD7, PEDS1, PES1, PEX10, PFAS, PGM1, PHACTR1, PHACTR4, PHF14, PHKA2, PHLPP2, PICALM, PIGK, PIGW, PIKFYVE, PINK1, PIP4P2,
PITPNB, PKN1, PKP2, PKP3, PLA2G4F, PLAAT3, PLAGL2, PLBD1, PLEKHB2, PLGRKT, PLOD2, PMP22, PMPCA, PNMA5, PODXL2, POLD2, POLH, POLR1F, POLR1G, PPAN-P2RY11, PPIF, PPIH, PPL, PPM1A, PPP1R1B,
PPP1R3C, PPP1R9B, PPP2R1B, PPP2R2A, PPP6R3, PPTC7, PRICKLE2, PRKAG2, PRKCSH, PRKX, PRMT3, PRMT5, PRMT6, PRNP, PROB1, PROC, PROM2, PRPF19, PRPF3, PRPF6, PRRG1, PTCD3, PTGR3, PTH1R, PTK6,
PTP4A1, PTPRU, PUDP, PUM3, PUS1, PUS7, PXDC1, QKI, QPRT, QRSL1, QSOX2, RAB11FIP4, RAB15, RAB33B, RAB44, RAB9A, RAI1, RANGAP1, RAP1B, RAP2B, RAP2C, RAPGEF5, RARRES1, RASAL1, RASAL2,
RBBP7, RBM47, RBP5, RCN1, RECQL4, REEP6, RETREG1, REXO2, RFC3, RFT1, RHEB, RHOBTB3, RHOU, RHOV, RIN2, RMI2, RMND1, RMND5A, RNASE1, RNASE3, RND3, RNF141, RNF144A, RNF24, RNF7,
ROBO1, ROCK1, ROM1, RORC, RPIA, RPP38, RPS27L, RRAGD, RRN3, RRP1B, RRP7A, RRS1, RSAD1, RSL1D1, RSPH3, RUBCN, RUVBL1, RXRA, S100A2, S100A3, S100A4, S100A8, S1PR5, SAA2, SAC3D1,
SAMD10, SAMD11, SAMD12, SAPCD2, SAR1B, SASH1, SCAMP2, SCARA3, SCARB1, SCARB2, SCD, SCEL, SCGB1D2, SCGB2A2, SCO1, SDAD1, SDCCAG8, SEH1L, SEPTIN9, SERBP1, SERTAD2, SETD7, SFXN1, SFXN2, SFXN3,
SGCA, SGK3, SH3BP5, SH3D19, SIGMAR1, SIK2, SIPA1, SIRPB2, SKIC3, SLC16A1, SLC16A4, SLC16A6, SLC20A2, SLC23A1, SLC25A13, SLC25A21, SLC25A43, SLC25A5, SLC26A2, SLC30A1, SLC31A2, SLC35A3, SLC35F2, SLC41A2, SLC46A1,
SLC49A4, SLC50A1, SLC6A15, SLC6A17, SLC7A8, SLFN5, SLK, SLTM, SMARCD2, SMCO4, SMOX, SNAPC1, SNCG, SND1, SNRK, SNRPB2, SNX3, SOAT1, SORBS1, SORD, SOS2, SPAG16, SPAM1, SPATS2L, SPIRE1,
SPOCK2, SPOPL, SPPL2A, SPSB1, SPTSSA, SRFBP1, SRP68, SRSF8, SRXN1, SSB, ST14, ST6GAL1, ST6GALNAC4, STAC2, STAM2, STBD1, STEAP3, STEAP4, STING1, STK17B, STK26, STK39, STOML1, STRBP, STRIP1,
STRN, STX16, STX3, STYXL2, SUCLG2, SUPV3L1, SUSD2, SYAP1, SYNGAP1, SYNGR3, SYNPO2L, SYPL1, SYT12, SYT8, SYTL1, TAF4B, TAGLN2, TASOR2, TAX1BP3, TBC1D20, TBC1D24, TBC1D2B, TBC1D5, TCHHL1, TDP1,
TEAD1, TENT5A, TEX2, TFB2M, TFPI2, TGM1, TGOLN2, THBD, THRSP, TIGD2, TIMM10, TINCR, TIPRL, TIRAP, TKT, TLE4, TMA16, TMBIM1, TMED5, TMEM106B, TMEM125, TMEM129, TMEM14B, TMEM158, TMEM176B,
TMEM192, TMEM267, TMEM37, TMEM40, TMEM41A, TMEM43, TMEM53, TMEM54, TMEM63C, TMEM87B, TMEM97, TMT1A, TMX1, TNFAIP2, TNFRSF12A, TNFRSF18, TNKS2, TNRC6A, TNS1, TOM1, TOM1L1, TOX4, TP53, TPP2, TPRA1,
TRAP1, TRAPPC6A, TRIM29, TRIM6-TRIM34, TRIQK, TRMT2A, TRMT61A, TRMU, TRPM8, TRPV3, TSKU, TSLIG3A, TSPYL4, TTC19, TTC21B, TTC39C, TTC7B, TTF2, TTLL11, TTLL4, TTPAL, TTYH2, TUBA3E, TUBA4A, TUSC3,
TWNK, TXLNA, TXNDC12, TXNL4A, U2AF2, UBASH3B, UBE2E3, UBE2O, UBIAD1, UBOX5, UBR3, UCHL5, UGP2, UHMK1, ULBP3, UNC5A, UNC5B, URB1, USH1G, USP13, USP2, USP24, USP36, USP38, USP8,
UTP14A, UTP25, VAMP7, VAPA, VDR, VPS18, VPS26C, VPS54, VSIG10L, VWA7, VWDE, WAC, WASF1, WBP11, WDFY1, WDR35, WDR36, WDR41, WDR43, WDR74, WDR82, XPC, XPO5, XPO6, YAP1,
YES1, YRDC, ZBTB20, ZBTB38, ZBTB41, ZBTB43, ZC3H15, ZDHHC20, ZFAND5, ZFP37, ZFP91, ZIC5, ZNF106, ZNF107, ZNF138, ZNF141, ZNF146, ZNF185, ZNF260, ZNF268, ZNF33B, ZNF343, ZNF362, ZNF433, ZNF440,
ZNF451, ZNF480, ZNF503, ZNF559, ZNF561, ZNF670, ZNF678, ZNF736, ZNF780B, ZNF92, ZRANB3, ZXDA

Down-regulated or lower (943):
AADAC, ABCC1, ABCC11, ABCC5, ABHD10, ABHD12, ABHD17A, ABT1, ABTB3, ACKR3, ACOX3, ACP2, ACSS1, ACVR1, ACVR1B, ADAM15, ADD1, ADD3, AFF1, AGO1, AGRN, AKNA, AKT1, ALPL, AMIGO2,
AMMECR1L, ANKRD10, ANKRD40, ANKS6, ANO2, ANO6, AP1S2, AP4S1, AP5Z1, APBA3, APH1B, APOBR, APOD, APPL2, ARF5, ARHGAP19, ARHGAP26, ARHGAP35, ARHGDIB, ARHGEF2, ARHGEF4, ARID3B, ARID4A, ARID5B, ARL6IP4,
ARMC7, ARPC3, ARPC4-TTLL3, ARRB1, ASAP2, ASCL4, ASH2L, ASPSCR1, ASRGL1, ATG13, ATG16L1, ATP12A, ATP5MK, ATP6V1G1, ATP8A1, ATP8B2, ATPAF1, ATRX, ATXN7L3, B3GNT7, B4GALNT3, BAIAP2, BAMBI, BATF, BCAR1,
BCAS1, BCAS4, BCCIP, BCL10, BCL2L1, BCL7B, BCL9, BCOR, BICDL1, BICRA, BLNK, BLOC1S5, BLOC1S6, BLVRA, BMF, BNIP2, BPNT1, BRAF, BRD10, BRD2, BRD3, BROX, BTBD6, BTG1, BTG2,
C14orf119, C17orf58, C1orf115, C1orf116, C1orf210, C1orf52, C2CD2L, C2orf72, C3orf52, C6orf89, C8orf74, CA8, CABP2, CADM4, CADPS, CAMSAP1, CANT1, CAPN15, CAPZA1, CARMIL1, CASP2, CASP6, CBFA2T2, CBL, CBX7,
CCDC117, CCDC125, CCDC154, CCDC186, CCDC25, CCDC93, CCNG2, CCNK, CCNO, CCNYL1, CD302, CD9, CD99L2, CDC42BPA, CDC42SE2, CDK13, CDK16, CDKN1B, CDR2, CDYL, CEACAM6, CEACAM7, CELF1, CEP15, CEP41,
CERS2, CFAP20, CGGBP1, CGN, CHAF1B, CHAMP1, CHD8, CHD9, CHEK1, CHEK2, CHML, CHMP1A, CHMP2B, CHMP6, CHST14, CHST15, CIC, CLDND1, CLIC4, CLMB, CLMN, CLPTM1L, CMIP, CNOT3, CNOT6,
COG3, COG6, COL4A2, CORO2A, CPT1A, CRAMP1, CRK, CRTC1, CRTC3, CRY2, CSGALNACT2, CSNK1A1, CSRNP1, CSRNP2, CSTB, CTCF, CTDSP1, CTDSP2, CTNNBIP1, CXCL2, CYB561D1, CYBC1, CYSTM1, DAGLA, DCAF6,
DCK, DCP1A, DCTN2, DCTN4, DCUN1D4, DDHD2, DDI2, DEDD, DEK, DENND11, DENND5A, DFFB, DGKD, DIP2A, DKK1, DLG1, DLG5, DMRTA2, DNAAF9, DNAJB14, DNAJC5, DNAJC9, DOCK11, DOK7, DPP8,
DR1, DRG2, DSCAM, DTNBP1, DUSP16, DVL3, DYNC1LI2, DYRK1B, ECE1, EDARADD, EDN2, EFCAB3, EFHD1, EHD2, EHF, EHMT1, EIF5, ELFN2, EMC3, EMC4, EMC6, EML4, EMP2, EMSY, ENHO,
EPB41, EPHB4, EPN2, ERBB2, ERBB3, ERCC3, ERG28, ERP27, ESAM, ESCO1, ESRP2, ETFRF1, ETV3, EVI5L, F7, F8A1, FAF2, FAM13B, FAM193A, FAM199X, FAM222B, FAM234B, FAM32A, FAM76B, FAR1,
FARP1, FBN2, FBXL19, FBXL3, FBXO7, FCRL1, FILIP1L, FKBP8, FLCN, FLOT2, FN1, FNBP1, FOXA1, FOXJ3, FOXN2, FOXO1, FOXP1, FOXP4, FRAT1, FRK, FRS2, FYRD1, GABARAPL2, GABPA, GALC,
GATA6, GCH1, GDE1, GET4, GGA2, GIPC3, GLCCI1, GLMP, GLT8D1, GMEB2, GMIP, GNB2, GNG5, GNL3, GOLM1, GORASP1, GPATCH8, GPBP1L1, GPD1L, GPHA2, GPR108, GPR137, GPR137B, GPR146, GPR160,
GRAMD1A, GRHL3, GRIK1, GRINA, GRTP1, GSE1, GTF2A1, GUCD1, H2AZ2, HAAO, HBS1L, HDGFL3, HEPACAM2, HES4, HIC2, HID1, HIF1A, HILPDA, HIP1R, HIPK2, HLTF, HMGCL, HMGXB4, HNRNPA0, HNRNPA3,
HOOK3, HOXC10, HOXC4, HOXC6, HOXC9, HPS3, HSD17B12, HSDL1, HSPA13, HUS1B, HYDIN, HYI, IDH2, IFNGR2, IFT140, IFT43, IFT54, IGHMBP2, IGSF5, IKBKE, IKZF5, IL12A, IL13RA1, IL17RD, IL1R1,
IL6ST, ILRUN, INAVA, INHBB, INPPL1, IP6K1, IQCE, IQCJ-SCHIP1, IQSEC1, IRF2BPL, IRS2, IRX2, IRX3, IRX6, ISCA2, ISG20, IST1, ITGA5, ITGA9, ITIH6, ITM2B, IYD, JAG2, JOSD1, JUP,
KANSL1, KANSL3, KATNIP, KCTD9, KDELR2, KDM3A, KIAA0513, KIAA1210, KIF3C, KIF5B, KLC3, KLF12, KLF4, KLHDC2, KLHDC3, KLHDC7A, KLHL38, KLHL5, KMT5B, KMT5C, KPNA5, KREMEN1, KSR1, KYNU, LAD1,
LAPTM4A, LARGE2, LARP4B, LDLRAD4, LDLRAP1, LFNG, LGALS8, LGALSL, LIPH, LMBR1, LNX2, LPIN2, LRCH4, LRP10, LRRC1, LRRC31, LRRC42, LRRFIP1, LSM14B, LUC7L2, LYRM1, MAB21L4, MACO1, MAGEC1, MAGED2,
MAN1C1, MAN2B1, MAP3K11, MAP4K2, MAP7D1, MAPK8, MARCHF2, MARCKS, MATN3, MAX, MBIP, MBTPS1, MCM6, MDM2, MEAF6, MECOM, MED10, MED12, MED19, MIA3, MIDEAS, MIDN, MINK1, MISP, MLLT1,
MMP1, MMP13, MMP15, MOB3A, MOB4, MON1B, MORF4L1, MPG, MREG, MRPL18, MRPL30, MRPL41, MS4A7, MSI2, MSL1, MTERF4, MYD88, NANS, NAPG, NAT10, NAV1, NBPF1, NBPF10, NCOA7, NDUFC1,
NECAB3, NECTIN2, NEDD4L, NEMF, NETO1, NFATC2IP, NLGN4Y, NOL6, NONO, NOTCH2NLC, NPAS1, NPNT, NPPC, NR2C2, NRAS, NRGN, NSD3, NSFL1C, NT5C3B, NTAQ1, NUCKS1, NUDT16L1, NUMA1, NUTM1, NXT2,
OAS2, OAT, OCRL, OPN3, ORMDL1, ORMDL3, OSBPL6, OSBPL9, OTUD5, OXSR1, P4HA1, PACS1, PACS2, PAFAH1B1, PAIP2, PALM2AKAP2, PAN3, PANK4, PAPOLA, PARD6G, PARP11, PAX9, PBX1, PCBD1, PCBP4,
PCNA, PCNT, PCP4, PDE8B, PDLIM5, PDS5A, PEF1, PEG10, PELI3, PERCC1, PEX14, PFDN5, PFKFB4, PGCKA1, PGRMC1, PHF1, PHF13, PHF2, PHF21A, PHF8, PHKB, PHKG1, PHLPP1, PI4KB, PIAS3,
PIAS4, PIK3CB, PIK3IP1, PIP4K2C, PIP5K1A, PITPNM1, PJA1, PLA2G15, PLAC9, PLBD2, PLCG1, PLCXD1, PLEKHG7, PLEKHS1, PLPP6, PLXND1, PNPLA2, POGZ, POLD4, POLR2A, POLR3H, POMGNT1, POMT1, PPARD, PPIL4,
PPP1R14B, PPP3R1, PPP5C, PPP6R2, PREB, PREX1, PRKAA1, PRKCD, PRKD3, PRORP, PROSER1, PRR14, PRRC1, PRRG4, PRRT3, PRRX2, PSD4, PSEN1, PSIP1, PTAR1, PTBP3, PTCH1, PTMS, PTPN12, PTPN13,
PTPN23, PXDN, R3HCC1L, RAB27B, RAB2B, RAB37, RAB4B, RAB8A, RABEP2, RABGAP1, RAD17, RALB, RALGDS, RALGPS2, RANBP3, RANBP9, RAPGEF1, RAPH1, RASEF, RASGEF1B, RASSF7, RBBP8NL, RBM33, RBMX2, RCAN3,
RCC2, RDH10, RDX, RECQL5, RERE, REST, RETREG2, REXO2, RFTN1, RFXANK, RGMB, RHOA, RHOBTB2, RIC8A, RING1, RIPK1, RIPOR1, RNASE4, RND1, RNF103, RNF114, RNF138, RNF181, RNF185, RNF2,
RNF6, RORA, RPS19, RPS6KC1, RRAD, RTN4, RTN4RL2, RUNX3, RWDD2A, RYBP, RYK, S100PBP, S1PR3, SACK1F, SALL2, SAMTOR, SAP130, SAT2, SBF2, SBK1, SCNN1G, SCUBE3, SDC4, SDHAF2, SDR16C5,
SEC16A, SEC24D, SEC61B, SELENON, SENP1, SENP7, SEPTIN7, SEPTIN8, SGSH, SGSM3, SH2B1, SH3BGRL2, SH3YL1, SHISA4, SHKBP1, SIGIRR, SIKE1, SIVA1, SIX1, SIX4, SKIL, SLC11A2, SLC1A2, SLC1A5, SLC25A39,
SLC26A11, SLC29A4, SLC30A6, SLC35D2, SLC37A1, SLC39A1, SLC39A14, SLC43A2, SLC51A, SLC67A1, SLC7A5, SLITRK5, SMARCA1, SMG6, SMIM14, SMU1, SNAP47, SNAPIN, SNF8, SNRPC, SNTA1, SNU13, SNX21, SNX30, SOCS2,
SOD3, SOX13, SOX5, SP3, SP8, SPATA20, SPATS2, SPECC1, SPINK8, SPINT1, SPRING1, SPTSSB, SRARP, SRP14, SRP19, SS18L1, SSNA1, SSR1, SSR2, SSX2IP, ST3GAL1, ST6GALNAC2, STAT4, STK36, STK38,
STRADA, STX5, STYK1, SUPT20H, SURF4, SUSD6, SVBP, SWAP70, SYNGR1, SYNJ2, SYNPO, SYTL4, SYVN1, TAF4, TAF6, TAF9B, TALDO1, TAOK1, TAOK2, TBC1D10B, TBC1D13, TBC1D17, TBC1D2, TCEAL6, TCHP,
TCOF1, TEAD4, TERT, TESK1, TGIF1, THUMPD1, TIA1, TIFA, TIMM29, TJP1, TM4SF18, TMCC1, TMEM106C, TMEM132A, TMEM165, TMEM167B, TMEM17, TMEM191B, TMEM214, TMEM65, TMEM69, TMEM9, TNFAIP8, TNRC18, TOLLIP,
TOM1L2, TOX3, TP53BP1, TP53BP2, TP53I13, TP53INP2, TP53RK, TPBG, TPGS1, TRADD, TRAFD1, TRAK1, TRAPPC14, TRIAP1, TRIM11, TRIM25, TRIM32, TRIM46, TRIM59, TRPM4, TSC1, TSC22D2, TSC22D3, TSEN15, TSLIG3C,
TSPYL2, TTC6, TTC9, TTLL7, TUBB2A, TUBB8B, TUG1, TULP3, UAP1L1, UBA3, UBAP1, UBE2G1, UBE2H, UBE2K, UBE2Z, UBE4B, UGDH, UGT2B28, URI1, UROS, USP11, USP33, USP43, USP53, USP6NL,
USP7, VAMP1, VAMP2, VAT1, VAV2, VDAC1, VEGFC, VHL, VIPAS39, VIT, VMA12, VMA22, VPS37C, VPS39, VSIG2, VTCN1, WASF2, WBP1L, WDR45B, WDR76, WIPF1, WIPF2, WIPI2, WIZ, WNK4,
WNT7B, WTAP, WWP2, XBP1, XRCC1, YPEL3, YTHDF2, ZBTB17, ZBTB4, ZBTB42, ZC2HC1A, ZC3H3, ZCCHC24, ZCCHC3, ZDHHC12, ZDHHC17, ZFP1, ZFP36L2, ZFPL1, ZFYVE1, ZFYVE19, ZKSCAN1, ZNF148, ZNF213, ZNF24,
ZNF277, ZNF384, ZNF385A, ZNF395, ZNF444, ZNF449, ZNF512B, ZNF541, ZNF609, ZNF618, ZNF639, ZNF687, ZNF704, ZNF710, ZNRF2, ZSCAN21, ZSWIM8, ZWILCH

Study: GSE160001, GSE160670
